# Supplemental, PMC6592845 (Tablesupplemental)

Organism: Homo sapiens
Source: Enrichr library Table Mining of CRISPR Studies
Set type: hits from tables of published CRISPR screens

Genes (24):
KDM6A, ATRX, KMT2C, ZFHX3, KMT2D, ARID1B, ERCC5, RB1, PTEN, ARID1A, UBE2G2, CREBBP, NF2, CDKN2A, CHD1, BRCA2, TP53, NF1, APC, JAK1, ATM, TRIM72, WRN, FANCA

Study: PMC6592845
